Gene set: CB-82-PL01_10uM
Species: Homo sapiens
Database: Harmonizome dataset NIBR DRUG-seq U2OS MoA Box Gene Expression Profiles
Description: Dose=10uM, N-(4-((6-(Cyclobutylamino)-9H-purin-2-yl)amino)phenyl)-N-methylacetamide, Syk Kinase Inhibitors targeting SYK (Novartis, 9863278)
Link: https://pubchem.ncbi.nlm.nih.gov/compound/9863278
Set type: drug perturbation
Association: gene-drug perturbation associations by differential expression of gene following drug perturbation
Measurement: gene expression by RNA-seq

Increased expression (267):
CLPTM1L, MT1E, GPX4, SELENOP, SERF2, FTH1, VIM, EEF1D, KRT18, RPL28, TPT1, RACK1, RPL3, S100A10, BEST1, FTL, FST, KRT8, RPS2, KRT4, RPL13A, MT1X, RPLP1, RPL15, RPS4X,
MS4A15, CXCL14, CCN2, RPL19, RPL12, YPEL3, DCXR, IGFBP5, SQSTM1, EEF1A1, RPLP2, RPL4, ID1, GRN, LOXL4, NBEAL1, C1orf198, TMSB10, TXNIP, MAGED2, GNG11, SFTPA2, FAM89B, NPC2, SLC25A5,
GNAS, HDAC5, RPL7A, RPL10A, CITED2, MAGED1, EIF3L, ITM2C, GSN, RPS8, PCBP2, RPL26, APLP2, MRPL13, DDIT4, ALPP, MXD4, UCP2, IMPDH2, KCNA1, PRAF2, BMF, GAS6, LGALS3, RSL24D1,
CD70, RPS6, VMP1, TNNI3, CDKN1C, COX6A1, ALDH3B1, RPL23, TUBA1A, NR4A1, PNRC1, RPL32, EIF3F, UBB, RPS24, RPL5, S100A4, GABARAP, ABHD4, VAMP1, RPL31, TP53I3, RPL9, RPS13, MIF4GD,
MYL12A, CNFN, TNNI1, CEBPD, DHRS2, PPME1, NOP53, NBDY, IGFBP7, TSC22D1, PFDN5, SLC2A3, BBC3, RPS20, PTMS, SLC25A3, CTNNBIP1, HIGD2A, TAF10, FSCN1, ARRDC1, SH2D4B, B2M, ABLIM1, RHOBTB1,
RND3, THNSL2, HES6, CCND2, CD9, ENO3, AAMDC, RPS11, EIF4EBP2, SOX4, FAM234A, AVPI1, OSBPL10, YPEL1, ATP1B2, IFI30, CCNG1, POLR2L, NPTXR, RPL7, GABRA2, MCRIP1, CLU, RPS3A, UBA52,
NDUFB4, CHMP1B, RPS27A, PLXNB2, IDH2, DENND6B, TMEM158, RNASEH2C, SELENOW, PCLO, ABTB1, INAFM2, YPEL4, DBI, ENC1, CCS, HTRA1, WBP1, NQO1, RPL27A, C1orf56, GABARAPL1, TNFSF9, KLHL5, ZSCAN4,
RPS9, JSRP1, S100A6, BMP4, CALM3, ADCK5, ETHE1, CAPN6, HCFC1R1, TOMM20, PLCD1, WTIP, CKB, RPS15, MIMS2, AMOTL1, SHROOM3, SMIM29, TRAPPC6A, TXNDC16, ANAPC16, AKR1A1, LHPP, FADS2, SCD,
PABPC1, GCAT, JUP, METRN, ID3, SMIM14, LAGE3, SARAF, EGFL7, MARCKSL1, CELF6, ZKSCAN1, AKR1C2, GXYLT2, TUG1, JUND, COMMD6, DDX5, SLC25A6, RSRP1, ERGIC3, CPNE1, SFRP1, FDFT1, FOXO1,
YIPF3, METRNL, PHIP, MAMDC4, EIF3H, CYTH2, ZNF76, NUMA1, C1orf50, WIPI1, ALKBH7, NOA1, PMPCB, CALM1, SYF2, CDPF1, GM2A, NOTCH2NLB, ZNF581, PPP3CA, RNASET2, AKR1C1, EEF1B2, TMBIM6, PALM,
P4HB, CACFD1, EIF3K, CALCOCO1, CARHSP1, NAB2, SSR4, CCNG2, TOB1, TSPAN3, CTSL, RAB5B, SLC48A1, NR4A3, HMBOX1, TP53INP1, CCNI

Decreased expression (525):
EIF4EBP1, NDUFAF8, TGM2, MYEOV, COTL1, MRPL14, DTYMK, NF2, NME1, KRT75, TIMM13, LSM7, SRMS, TRPM2, EIF6, UPP1, MTCH1, REXO2, JPT1, PDLIM1, TFDP1, ATP5MC1, PSMC3, TSPO, KRT34,
AP1M2, FHL2, NHP2, BOP1, TAGLN, ENO1, PYCR1, KCNMA1, EIF3B, UBE2C, SLC1A5, PFN1, PSMD8, SNRPB, SNRPC, MTHFD2, SERPINE1, RBM14-RBM4, RPS19BP1, TIMCC, PRELID1, NTMT1, PLAUR, TGFBI, UCK2,
CDK4, IRAK1, SDF2L1, MRPL12, ETV4, PPIE, ATOX1, TAGLN2, NUDC, KCNN4, NPM3, FIBCD1, SYTL3, IPO4, CLIC1, RBM3, CAPN2, HNRNPAB, DCTPP1, CALB2, CHAC1, CCT7, TMEM109, CENPM, S100A2,
IFRD2, POP7, NCF2, TIMM44, TUBB, AMIGO2, NCS1, TUBA4A, NDUFB10, MRPS11, HRNR, SDC1, NNMT, PTGES2, CENPX, PDXK, SERPINH1, MRPS34, RANBP1, MYBL2, HNRNPD, BID, SNU13, FKBP4, MRPL30,
RAN, WDR46, DCBLD2, URGCP-MRPS24, LSM10, PPIF, CNN1, PPM1G, GADD45GIP1, OCIAD2, PACSIN3, SLC7A8, THY1, CLTB, ACTG1, GPX1, KRTAP2-3, HSP90AB1, STOML2, POLR2I, AP2S1, DNAJB1, FGF1, TRIP6, PPP1R14B,
NT5C, DENR, MRPS18B, TPM1, ETV5, PFDN1, ATG101, HSPBP1, EDARADD, HSPB1, DDX56, COX8A, HDGF, C19orf25, YBX1, WDR1, PDZD2, FOXS1, MICAL2, NR2F6, DNAJC5, PLEKHJ1, PSMD2, BIRC5, HAX1,
PSPH, PHF19, WNT5B, MED10, PES1, SHMT2, C1orf122, SLC3A2, EIF3C, EIF5AL1, CCDC85B, CMSS1, FASTKD4, HMGA1, NUPR1, C5orf46, CCNE1, PSMD3, KRT17, SSNA1, TRIP13, RRP36, ABI3, NOL12, PRPF31,
NOP16, TRIB3, DCBLD1, DNAJB2, DNAJC8, RRM2, MTHFD1L, CYCS, KIFC3, MRPL20, POLA2, NPPB, CLMB, PHLDA2, IMPDH1, SLC43A3, MTHFD1, CCT4, KRT80, CCT5, TUBA1B, BOLA2B, YDJC, AK8, GPT2,
HSPE1, IL32, DVL1, COMMD4, MICALL1, TPI1, GLS2, EXOSC5, GALE, XRCC6, DDX54, CGB8, TLCD3A, KRT81, PVR, FUS, RAB15, ECHS1, ADRM1, MYL2, MCM3, RNPS1, HSPB8, PRPF19, GAR1,
GPATCH4, MAP3K7CL, RANGAP1, TOMM5, IMP4, MTG1, ADGRG1, SENP3, HOXA11, CCT3, HPS4, GINS2, RPN1, SCO2, LONP1, PEMT, NCAPH2, TPD52L2, DNAJA1, KIF2C, PSAT1, TIMM23, LY6K, AOX1, NXT1,
AHSA1, LETM2, RRP12, TUBG1, PAICS, HNRNPA2B1, SRSF3, THOP1, ORC6, IL7R, FOXD1, BATF3, TWNK, C19orf33, FRMD6, NT5C3B, ATAD3B, JMJD6, PEA15, BMS1, YKT6, SMG9, SUMO2, DEF8, CRABP2,
UQCC3, WDR77, PSMB5, EIF2S1, TXNL4A, MINDY4, EMP3, L1CAM, DCTN2, ELAVL1, TACR1, CCDC80, IL31RA, NTHL1, BUD23, COL1A1, EEF1A2, PLEKHG3, CDC42EP1, DKC1, CCT2, EFTUD2, POLR3K, CDCA4, JTB,
BEX2, MDFI, XPO6, RRP9, MAP7D1, ARL2, LINC02762, PNPO, MRPL52, SPNS1, FOSL1, CC2D2A, S100A9, COA3, PHB2, SNX5, GNGT2, SFPQ, EIF3I, SPANXB1, CAMK2N1, ITGAE, WFDC3, CSTB, SIVA1,
TRAP1, WWC1, ALDH1B1, NEDD8, JPT2, TUFM, STRA6, RTCB, BUD31, DDTL, TMX2, MVP, KIF17, NSUN5, TRIM47, CHCHD2, PPIL1, MYDGF, DNLZ, OAZ1, PLPP2, SUGCT, CAPNS1, SRSF2, SEPTIN9,
POTEF, STOML1, RPL22L1, PLIN3, SUV39H1, SPTB, HIRIP3, UQCR10, LAS1L, LAYN, S100A11, ADRA1B, CCDC3, SH3RF3, RNASEH1, PSMD13, LIMK2, HOMER3, NUP62, VSTM1, TIMM50, SHISA5, SPATA33, EXOSC2, GTPBP4,
SAFB, MELK, GSG1, TNIK, TSPAN4, F12, C1QTNF2, LTBP3, LOXL1, TSPAN5, APOLD1, PLAU, PHGDH, TRIM58, EDN2, HSPD1, RAI1, DHX37, PDLIM7, NOC2L, BIRC7, KRT10, MRPL58, NDUFS6, PSMB6,
TIMM10, EBNA1BP2, SF3B5, CISD3, CNPY3, ACOD1, MTFP1, CCDC167, MPRIP, ARID3B, EEF1AKMT4, PIANP, POLD3, SLC7A11, RFC2, TMEM147, PFDN2, MCM7, POLR2F, PLP2, CUTA, KCTD15, NCLN, ARID5A, FHOD1,
MRPL23, MRPS7, KEAP1, DTX3L, MAD2L2, NLE1, NDUFAF2, C8orf33, FLNC, GALNT14, FARSA, PUS1, SLC6A9, TPD52L1, NEK6, PROSER2, TOMM40, CCL26, MAGEA1, CD320, NUBP2, RAD23A, NCBP1, PPIH, GPN2,
NCAPG, MAPKAPK3, U2AF1L4, RUNX2, KLK6, SLC19A1, P4HA2, ITPA, MAGEA3, ITGA5, ZNF749, PLEK2, TPM4, LRR1, VTA1, SPHK1, DDX46, MRPS23, TEDC2, RSL1D1, USP39, LRRFIP2, MTLN, MRPL24, WDR4,
ARMC6, BABAM2, NOLC1, TACO1, COMMD9, PIGW, PARVB, FUT1, LCTL, UTP4, RPS14, ARSI, SSRP1, MUC1, MRPL15, PKP3, SH2D5, RAB11FIP5, MRPL41, TGFB2, FBL, BAK1, CHCHD3, POLR1A, SNRPG,
PDLIM4, LETM1, FCMR, LMO1, DDX60L, RAD51, WNT5A, PTCD1, FKBP1B, TNFRSF1A, CARS2, HELLS, YRDC, RIN1, NDUFB9, PARP12, HOXD11, CENPV, PLPP4, SPANXA1, RIPOR1, TMEM238, GPNMB, SYTL1, SMIM13
